Organism: Homo sapiens
Source: Enrichr library LINCS L1000 Chem Pert
Set type: genes differentially expressed after treatment with a drug or compound
Resource: https://clue.io/

Up-regulated or higher (41):
- ACTG1 (actin gamma 1)
- ASPH (aspartate beta-hydroxylase)
- CHD3 (chromodomain helicase DNA binding protein 3)
- SOD2 (superoxide dismutase 2)
- AGRN (agrin)
- MAN2B1 (mannosidase alpha class 2B member 1)
- CDC42SE1 (CDC42 small effector 1)
- DEFB1 (defensin beta 1)
- CPNE6 (copine 6)
- DNAH3 (dynein axonemal heavy chain 3)
- ADRA1A (adrenoceptor alpha 1A)
- CDC42BPA (CDC42 binding protein kinase alpha)
- NR0B1 (nuclear receptor subfamily 0 group B member 1)
- CCNA2 (cyclin A2)
- SLC22A1 (solute carrier family 22 member 1)
- ABCC3 (ATP binding cassette subfamily C member 3)
- COPZ2 (coat protein complex I subunit zeta 2)
- AASS (aminoadipate-semialdehyde synthase)
- FERMT2 (FERM domain containing kindlin 2)
- ESR1 (estrogen receptor 1)
- ALDH9A1 (aldehyde dehydrogenase 9 family member A1)
- CLEC1B (C-type lectin domain family 1 member B)
- DSP (desmoplakin)
- CENPN (centromere protein N)
- NR0B2 (nuclear receptor subfamily 0 group B member 2)
- MLLT11 (MLLT11 transcription factor 7 cofactor)
- ATXN7L1 (ataxin 7 like 1)
- APBA1 (amyloid beta precursor protein binding family A member 1)
- TEX10 (testis expressed 10)
- PGM1 (phosphoglucomutase 1)
- IL13RA1 (interleukin 13 receptor subunit alpha 1)
- CORO1A (coronin 1A)
- DLGAP2 (DLG associated protein 2)
- ATF4 (activating transcription factor 4)
- GADD45B (growth arrest and DNA damage inducible beta)
- BCL6 (BCL6 transcription repressor)
- ADI1 (acireductone dioxygenase 1)
- SNAPC3 (small nuclear RNA activating complex polypeptide 3)
- RNH1 (ribonuclease/angiogenin inhibitor 1)
- AP3S2 (adaptor related protein complex 3 subunit sigma 2)
- ELK4 (ETS transcription factor ELK4)

Down-regulated or lower (61):
- ABHD2 (abhydrolase domain containing 2, acylglycerol lipase)
- ADGRE5 (adhesion G protein-coupled receptor E5)
- AKR1C1 (aldo-keto reductase family 1 member C1)
- AP1M2 (adaptor related protein complex 1 subunit mu 2)
- AP2S1 (adaptor related protein complex 2 subunit sigma 1)
- APMAP (adipocyte plasma membrane associated protein)
- APOBEC1 (apolipoprotein B mRNA editing enzyme catalytic subunit 1)
- APOOL (apolipoprotein O like)
- ATP2B1 (ATPase plasma membrane Ca2+ transporting 1)
- ATP6V1C1 (ATPase H+ transporting V1 subunit C1)
- ATP9A (ATPase phospholipid transporting 9A)
- BCAR3 (BCAR3 adaptor protein, NSP family member)
- BTBD8 (BTB domain containing 8)
- CACNA1I (calcium voltage-gated channel subunit alpha1 I)
- CALHM2 (calcium homeostasis modulator family member 2)
- CALM1 (calmodulin 1)
- CCL18 (C-C motif chemokine ligand 18)
- CD81 (CD81 molecule)
- CDC14B (cell division cycle 14B)
- CISD1 (CDGSH iron sulfur domain 1)
- CNOT6 (CCR4-NOT transcription complex subunit 6)
- COL6A2 (collagen type VI alpha 2 chain)
- CRIPT (CXXC repeat containing interactor of PDZ3 domain)
- CUL9 (cullin 9)
- DAXX (death domain associated protein)
- DOP1A (DOP1 leucine zipper like protein A)
- DSN1 (DSN1 component of MIS12 kinetochore complex)
- EAF2 (ELL associated factor 2)
- EIF1 (eukaryotic translation initiation factor 1)
- ENPP1 (ectonucleotide pyrophosphatase/phosphodiesterase 1)
- FAM107A (family with sequence similarity 107 member A)
- FAT1 (FAT atypical cadherin 1)
- FBXL5 (F-box and leucine rich repeat protein 5)
- FPGS (folylpolyglutamate synthase)
- FZD8 (frizzled class receptor 8)
- GATA3 (GATA binding protein 3)
- GJB3 (gap junction protein beta 3)
- GNA15 (G protein subunit alpha 15)
- GRIA3 (glutamate ionotropic receptor AMPA type subunit 3)
- GTPBP2 (GTP binding protein 2)
- HLA-DMA (major histocompatibility complex, class II, DM alpha)
- HLA-DRA (major histocompatibility complex, class II, DR alpha)
- HUNK (hormonally up-regulated Neu-associated kinase)
- HUS1 (HUS1 checkpoint clamp component)
- IMPDH1 (inosine monophosphate dehydrogenase 1)
- JPT2 (Jupiter microtubule associated homolog 2)
- KLHL26 (kelch like family member 26)
- MOK (MOK protein kinase)
- MTNAP1 (mitochondrial nucleoid associated protein 1)
- NHLRC2 (NHL repeat containing 2)
- NPAS2 (neuronal PAS domain protein 2)
- NTRK2 (neurotrophic receptor tyrosine kinase 2)
- PCLAF (PCNA clamp associated factor)
- PCM1 (pericentriolar material 1)
- PHKB (phosphorylase kinase regulatory subunit beta)
- PRNP (prion protein (Kanno blood group))
- RTN3 (reticulon 3)
- SLC19A4P (solute carrier family 19 member 4, pseudogene)
- TMEM230 (transmembrane protein 230)
- YRDC (yrdC N6-threonylcarbamoyltransferase domain containing)
- ZNF862 (zinc finger protein 862)

Gene set: CPC014 HCC515 6H-a2478-10.0
